# valproic acid-1020

Organism: Homo sapiens
Source: Harmonizome dataset CMAP Signatures of Differentially Expressed Genes for Small Molecules
Set type: small molecule perturbation
Association: gene-small molecule associations by differential expression of gene following small molecule perturbation
Measurement: gene expression by microarray

Increased expression (100):
- ABCB9 (ATP binding cassette subfamily B member 9)
- ARMCX2 (armadillo repeat containing X-linked 2)
- ARSB (arylsulfatase B)
- ASAP3 (ArfGAP with SH3 domain, ankyrin repeat and PH domain 3)
- ASIC1 (acid sensing ion channel subunit 1)
- BTN2A2 (butyrophilin subfamily 2 member A2)
- CAPRIN2 (caprin family member 2)
- CCDC28B (coiled-coil domain containing 28B)
- CCPG1 (cell cycle progression 1)
- CERK (ceramide kinase)
- CHST11 (carbohydrate sulfotransferase 11)
- CLUHP3 (CLUH pseudogene 3)
- CTDSPL (CTD small phosphatase like)
- DPYSL4 (dihydropyrimidinase like 4)
- DTX4 (deltex E3 ubiquitin ligase 4)
- EFNA3 (ephrin A3)
- EFNB3 (ephrin B3)
- EHD2 (EH domain containing 2)
- ELOVL2 (ELOVL fatty acid elongase 2)
- ELOVL4 (ELOVL fatty acid elongase 4)
- ENGASE (endo-beta-N-acetylglucosaminidase)
- FAM184A (family with sequence similarity 184 member A)
- FGD1 (FYVE, RhoGEF and PH domain containing 1)
- FHL1 (four and a half LIM domains 1)
- FYN (FYN proto-oncogene, Src family tyrosine kinase)
- GAS6 (growth arrest specific 6)
- GK3 (glycerol kinase 3)
- GLRX (glutaredoxin)
- GNG4 (G protein subunit gamma 4)
- GPC4 (glypican 4)
- GPR153 (G protein-coupled receptor 153)
- GPRC5B (G protein-coupled receptor class C group 5 member B)
- GRK5 (G protein-coupled receptor kinase 5)
- HLA-C (major histocompatibility complex, class I, C)
- HMGN5 (high mobility group nucleosome binding domain 5)
- HOXA1 (homeobox A1)
- IFT27 (intraflagellar transport 27)
- IFT38 (intraflagellar transport 38)
- JAG1 (jagged canonical Notch ligand 1)
- KCNAB2 (potassium voltage-gated channel subfamily A regulatory beta subunit 2)
- KCNH2 (potassium voltage-gated channel subfamily H member 2)
- KCNS3 (potassium voltage-gated channel modifier subfamily S member 3)
- KIF5C (kinesin family member 5C)
- KREMEN2 (kringle containing transmembrane protein 2)
- KYAT1 (kynurenine aminotransferase 1)
- LARP6 (La ribonucleoprotein 6, translational regulator)
- MAP1B (microtubule associated protein 1B)
- MAP3K12 (mitogen-activated protein kinase kinase kinase 12)
- MAP3K8 (mitogen-activated protein kinase kinase kinase 8)
- MLLT11 (MLLT11 transcription factor 7 cofactor)
- MPP2 (MAGUK p55 scaffold protein 2)
- MPP3 (MAGUK p55 scaffold protein 3)
- MRPL41 (mitochondrial ribosomal protein L41)
- MTSS1 (MTSS I-BAR domain containing 1)
- NDRG2 (NDRG family member 2)
- NIPAL2 (NIPA like domain containing 2)
- NKX3-2 (NK3 homeobox 2)
- NRSN2 (neurensin 2)
- PDE9A (phosphodiesterase 9A)
- PDP1 (pyruvate dehydrogenase phosphatase catalytic subunit 1)
- PIK3IP1 (phosphoinositide-3-kinase interacting protein 1)
- PLAU (plasminogen activator, urokinase)
- PLK3 (polo like kinase 3)
- PRPH (peripherin)
- PRSS16 (serine protease 16)
- PTBP3 (polypyrimidine tract binding protein 3)
- PTCH1 (patched 1)
- PTPN14 (protein tyrosine phosphatase non-receptor type 14)
- RALGDS (ral guanine nucleotide dissociation stimulator)
- REEP1 (receptor accessory protein 1)
- RIGI (RNA sensor RIG-I)
- RPS6KA2 (ribosomal protein S6 kinase A2)
- RTN2 (reticulon 2)
- SERPINB9 (serpin family B member 9)
- SFXN3 (sideroflexin 3)
- SGSM2 (small G protein signaling modulator 2)
- SLC9A7 (solute carrier family 9 member A7)
- SMCO4 (single-pass membrane protein with coiled-coil domains 4)
- SOAT1 (sterol O-acyltransferase 1)
- ST3GAL5 (ST3 beta-galactoside alpha-2,3-sialyltransferase 5)
- STXBP1 (syntaxin binding protein 1)
- TAP1 (transporter 1, ATP binding cassette subfamily B member)
- TESC (tescalcin)
- TMT1A (thiol methyltransferase 1A)
- TRPC1 (transient receptor potential cation channel subfamily C member 1)
- TTC28 (tetratricopeptide repeat domain 28)
- TTC33 (tetratricopeptide repeat domain 33)
- TTC9 (tetratricopeptide repeat domain 9)
- ULBP2 (UL16 binding protein 2)
- UPP1 (uridine phosphorylase 1)
- USB1 (U6 snRNA biogenesis phosphodiesterase 1)
- WDR19 (WD repeat domain 19)
- ZER1 (zyg-11 related cell cycle regulator)
- ZNF10 (zinc finger protein 10)
- ZNF204P (zinc finger protein 204, pseudogene)
- ZNF286A (zinc finger protein 286A)
- ZNF34 (zinc finger protein 34)
- ZNF365 (zinc finger protein 365)
- ZNF821 (zinc finger protein 821)
- ZNF862 (zinc finger protein 862)

Decreased expression (99):
- WDR18 (WD repeat domain 18)
- PLD3 (phospholipase D family member 3)
- EMSY (EMSY transcriptional repressor, BRCA2 interacting)
- LOC100287590
- UBQLN4 (ubiquilin 4)
- RPAP2 (RNA polymerase II associated protein 2)
- POLH (DNA polymerase eta)
- KRT15 (keratin 15)
- MDM4 (MDM4 regulator of p53)
- VEGFC (vascular endothelial growth factor C)
- ZCWPW1 (zinc finger CW-type and PWWP domain containing 1)
- DNAJC24 (DnaJ heat shock protein family (Hsp40) member C24)
- TMA16 (translation machinery associated 16 homolog)
- MC1R (melanocortin 1 receptor)
- TGFBRAP1 (transforming growth factor beta receptor associated protein 1)
- MON1B (MON1 vesicular trafficking associated B)
- HOXC10 (homeobox C10)
- NEK11 (NIMA related kinase 11)
- GRTP1 (growth hormone regulated TBC protein 1)
- ZBTB3 (zinc finger and BTB domain containing 3)
- KBTBD4 (kelch repeat and BTB domain containing 4)
- CLIP4 (CAP-Gly domain containing linker protein family member 4)
- SLC8B1 (solute carrier family 8 member B1)
- SCD5 (stearoyl-CoA desaturase 5)
- NPY5R (neuropeptide Y receptor Y5)
- URM1 (ubiquitin related modifier 1)
- PPCDC (phosphopantothenoylcysteine decarboxylase)
- MAP3K6 (mitogen-activated protein kinase kinase kinase 6)
- MAP3K20 (mitogen-activated protein kinase kinase kinase 20)
- XRCC3 (X-ray repair cross complementing 3)
- XYLT2 (xylosyltransferase 2)
- DEAF1 (DEAF1 transcription factor)
- GTF3C5 (general transcription factor IIIC subunit 5)
- GRWD1 (glutamate rich WD repeat containing 1)
- CDKL3 (cyclin dependent kinase like 3)
- TUBG2 (tubulin gamma 2)
- KDM5C (lysine demethylase 5C)
- TPTE (transmembrane phosphatase with tensin homology)
- NDUFAF7 (NADH:ubiquinone oxidoreductase complex assembly factor 7)
- TFF3 (trefoil factor 3)
- CTAGE9 (CTAGE family member 9)
- MYLIP (myosin regulatory light chain interacting protein)
- SNX15 (sorting nexin 15)
- PODXL2 (podocalyxin like 2)
- SCAMP4 (secretory carrier membrane protein 4)
- MCM9 (minichromosome maintenance 9 homologous recombination repair factor)
- SPINK4 (serine peptidase inhibitor Kazal type 4)
- SLC35H1 (solute carrier family 35 member H1)
- ARMC6 (armadillo repeat containing 6)
- SNAI2 (snail family transcriptional repressor 2)
- ZNF510 (zinc finger protein 510)
- CCNK (cyclin K)
- DNAL4 (dynein axonemal light chain 4)
- GNB1L (G protein subunit beta 1 like)
- TNIP1 (TNFAIP3 interacting protein 1)
- BCAS1 (brain enriched myelin associated protein 1)
- GDAP1 (ganglioside induced differentiation associated protein 1)
- SLC9A2 (solute carrier family 9 member A2)
- TCTN2 (tectonic family member 2)
- SECISBP2 (SECIS binding protein 2)
- UNKL (unk like zinc finger)
- FOSL1 (FOS like 1, AP-1 transcription factor subunit)
- BRIX1 (biogenesis of ribosomes BRX1)
- TDRD1 (tudor domain containing 1)
- GUCY1B2 (guanylate cyclase 1 soluble subunit beta 2 (pseudogene))
- TRIP10 (thyroid hormone receptor interactor 10)
- IRF7 (interferon regulatory factor 7)
- ZNF226 (zinc finger protein 226)
- PISD (phosphatidylserine decarboxylase)
- SAYSD1 (SAYSVFN motif domain containing 1)
- ESRP2 (epithelial splicing regulatory protein 2)
- ZNF280D (zinc finger protein 280D)
- MTA2 (metastasis associated 1 family member 2)
- FAAP24 (FA core complex associated protein 24)
- YJU2B (YJU2 splicing factor homolog B)
- ZNF770 (zinc finger protein 770)
- RHPN1-AS1 (RHPN1 antisense RNA 1)
- AP5S1 (adaptor related protein complex 5 subunit sigma 1)
- PIM1 (Pim-1 proto-oncogene, serine/threonine kinase)
- ABCA5 (ATP binding cassette subfamily A member 5)
- USP20 (ubiquitin specific peptidase 20)
- LINS1 (lines homolog 1)
- USP6NL (USP6 N-terminal like)
- RHBDF2 (rhomboid 5 homolog 2)
- ANP32A-IT1 (ANP32A intronic transcript 1)
- ABHD17B (abhydrolase domain containing 17B, depalmitoylase)
- HYAL2 (hyaluronidase 2)
- CAPG (capping actin protein, gelsolin like)
- FANCC (FA complementation group C)
- MFSD11 (major facilitator superfamily domain containing 11)
- MALL (mal, T cell differentiation protein like)
- EPS8L2 (EPS8 signaling adaptor L2)
- GMEB1 (glucocorticoid modulatory element binding protein 1)
- PCSK7 (proprotein convertase subtilisin/kexin type 7)
- PPP1R3C (protein phosphatase 1 regulatory subunit 3C)
- GTF2I (general transcription factor IIi)
- RBM14 (RNA binding motif protein 14)
- GPR87 (G protein-coupled receptor 87)
- LRRC37A3 (leucine rich repeat containing 37 member A3)
